Organism: Mus musculus
Source: Enrichr library Gene Perturbations from GEO
Set type: genes differentially expressed after knockdown, knockout, mutation or overexpression of the named gene
Resource: http://www.ncbi.nlm.nih.gov/geo/

Up-regulated or higher (317):
Sypl1, Pkp2, Gyg1, Serpinf1, Nras, Calm1, Lmna, Trim47, Emp1, Zfp36l1, Mprip, Hsp90aa1, Cyb5r3, Golga4, Hba-a1, Cp, Map4, Hbb-b1, Tuba1a, Hba-ps3, Csde1, Flii, Fbln1, Mapkapk5, Eif3b,
Nppa, Tmsb10, Tspan9, Eng, Ddah2, Calm3, Comt, Ptgds, Ctsl, Serping1, Gpx3, Myl12b, Acta1, Postn, Plp2, Actg2, Atp1b3, B3galt2, Gpc1, Lrp1, Fgl2, Tgfb1i1, Cd93, Uqcrh, Tspo,
Nckap1, Ftl1-ps2, Pea15a, Cdh5, Igf1r, Cox6a1, Arpc2, Tmem176b, Zbtb47, Ube2r2, Rpl13, Ltbp4, Ski, Tmem119, Anxa2, Hspb2, Sspn, Mef2d, Xirp1, Rps28, Jpt1, Ifi27, Ubr4, Wfs1, H2ac6,
Rasl11b, St3gal5, Pabpc1, Ralbp1, Psmc6, Rpl21, Ptms, Bgn, Crip1, Macf1, Csrp3, Npm1, Zc3h3, Actr3, Plk2, Dad1, Lta4h, Ubb, Add1, Txn1, S100a6, Eif4ebp1, Ankrd10, Rflnb, Ubxn1,
Ctdsp2, Hsp90ab1, Ccl21a, Rdx, Svil, Cfh, Exosc4, Rpl7, Ocel1, Rps27a, Perp, Dap, Arhgdia, Gnai2, Rbp1, Ywhaz, Rhoa, Col4a1, Rab11b, Itgb1, Itgb5, S100a11, Bpgm, Btg2, S100a10,
Erdr1x, Sh3bgr, App, Dazap2, Fkbp5, Atp6v1e1, Jtb, Eif3l, Adam19, Sec61g, Hypk, Anp32b, Epn1, Actg1, Lyz2, Nek7, Ugp2, Col5a2, Atp11a, Atp5po, Calu, Serpina3n, Dag1, Fn1, Tnnc1,
Nedd4, Calm2, Angptl2, Flot1, Ubap2, Anxa5, Fam220a, Apoe, Grina, Lpl, Slk, Klf6, Arf5, Serpinb6a, Inppl1, Fstl1, Rbm3, Gabarap, Vps28, Sox18, Fzd2, Slc25a39, Ptma, Rpl7a, Hbb-b2,
Clip1, Sptan1, Arl6ip5, Lum, Morf4l2, S100a13, Carhsp1, Zfp91, Ccndbp1, Tuba1b, Psmb3, Myom1, Ppp1cb, Cdkn1a, Mt1, Slc6a8, Rbck1, Rpl10, Mrpl30, Bnip3l, Psma7, Myl2, Atxn10, Slmap, Lpp,
Chd4, Tpt1, Gm10221, Cant1, Ier3, Dscaml1, Nfix, Defa20, Tubb2a, Eif3k, Anapc5, Trak1, Col6a1, Nucleolin, Ndufb3, Pdk4, Fbn1, Cul3, Gm11847, Cst3, Nipsnap2, Mt2, Tent5c, Col4a2, Col1a1,
Plec, Cystm1, Pdgfra, Arhgef7, Rack1, Dcaf12, Rraga, Timm17a, Bmi1, Casq1, Ppic, Cd99, Gsn, Rpl37, Cox7c, Ppia, Psmd7, Cdr2, Fbln2, Hint1, Entpd2, Enah, Dstn, Tuba1c, Cfhr4,
Dynll1, Aldh1a1, Atp2a2, Alas2, Gnas, Slc38a4, Rsph3b, Rpl37a, Nrdc, Fkbp8, Rps11, Rpl3, Myadm, 9530068E07Rik, Myh7, Mfge8, Nppb, Cidea, Eln, Snta1, Park7, Arln, Col8a1, Col3a1, Aco2,
Rac1, Adss1, Fhl1, Srp14, Dcn, Cpe, Gm14326, Bud31, Serpinh1, Sparc, Arl2bp, Klc1, Rabac1, Alas1, Gpaa1, Eif3c, Strn3, Acta2, Mkrn1, Smad6, Sprr1b, Arglu1, Mgp, Uck2, Psme4,
Myl1, Cavin1, Igfbp6, Ccn2, Rps26, Col1a2, Vapa, Sar1a, Isg20, Dynll2, Psma6, Hmgn1, Wnk1, Marcks, Dsp, Tmod3, Cox7b

Down-regulated or lower (283):
Abcc9, Acaa2, Acadl, Acadm, Acot13, Acsl1, Acyp2, Akap1, Akr7a5, Alad, Amd2, Ank, Ankrd1, Aplp2, Art1, Art3, Atp5f1a, Atp5f1c, Atp5f1e, Atp5if1, Atp5mj, Atp5mk, Atp5pf, Atp6v0e2, B2m,
Bag3, BC004004, Bckdha, Bckdhb, Bsg, Cacna1c, Cdc37, Cdh2, Chchd3, Chpt1, Ckmt2, Clic4, Clpp, Cmbl, Cops6, Coq10a, Coq7, Coq9, Cox5b, Cox6a2, Cox6c, Cox7a1, Cox7a2, Cpt2, Cpxm2,
Crat, Cs, Ctnna1, Ctsd, Cyc1, Cyp2b10, Dbi, Dlst, Dnaja3, Dpy30, Dusp1, Ech1, Echs1, Eci1, Eef1a2, Efnb3, Egln1, Eif4a2, Eno3, Entpd4, Entpd5, Etfa, Etfb, Etfdh, Ethe1,
Fabp3, Fh1, Fhl2, Fkbp4, Fmc1, Fth1, Gabarapl1, Gatd3a, Gja1, GM19491, Gm6570, Gng5, Gpi1, Gpr12, Gpr50, Grcc10, Gsta4, Gstk1, Gstm1, Gstm2, H2-D1, H2-K1, H2-Q7, H2af-ps2, H3c14,
Hadh, Hadhb, Hdlbp, Herpud1, Hgs, Hibadh, Hk2, Hopx, Hrc, Hsd17b10, Hspa5, Hspd1, Hspe1, Idh2, Idh3g, Ift81, Il10rb, Immp1l, Isoc1, Bri3, Ivd, Kcnj11, Kdelr1, Kdg4, Klhl21,
Laptm4b, Ldha, Dld, Limk1, Lmo7, Ly6c1, Mb, Mbnl1, Mdh2, Mef2a, Mfn1, Mlycd, Mmut, Mpc2, Mrpl16, Mrpl18, Mrpl28, Mrpl4, Mrps21, Myh6, Myl3, Myl7, Myom2, Nampt, Naxe,
Ndrg2, Ndufa11, Ndufa13, Ndufa2, Ndufa3, Ndufa5, Ndufa7, Ndufa8, Ndufa9, Ndufab1, Ndufb10, Ndufb11, Ndufb2, Ndufb5, Ndufb6, Ndufb7, Ndufb8, Ndufb9, Ndufc1, Ndufs1, Ndufs2, Ndufs3, Ndufs5, Ndufs6, Ndufv1,
Ndufv2, Ndufv3, Nnt, Npc1, Oaz1-ps, Ogdh, Osbp, Oxct1, Pah, Pcp4l1, Pdha1, Pdhb, Pfkm, Pgam2, Pgm2, Phyh, Pkig, Pkm, Polr2a, Ppara, Ppif, Prdx1, Prdx3, Prdx5, Prdx6,
Prdx6b, Prkaca, Prkar1a, Prpf19, Psma3, Psmb2, Psme1, Ptcd2, Ptov1, Ptpa, Pvalb, Pxmp2, Pygb, Rbm38, Reep5, Retreg1, Rhd, Rhob, Rnf10, Rpl23a, Rpl34, Rpl41, Rplp0, Rplp1, Rps10,
Rps15a, Rps18-ps6, Rps24, Rps27rt, Rps3a1, Rps6, Rrad, Samm50, Scd1, Sdha, Sdhc, Sdhd, Sgca, Sgta, Slc12a7, Slc25a20, Slc25a4, Slc2a4, Slc38a2, Slc4a3, Smdt1, Smim20, Smpd1, Sod2, Sprr2e,
Sprr2g, Sprr2i, Sqstm1, Stard7, Stk40, Sucla2, Suclg1, Tango2, Tgtp1, Timm23, Tmem160, Tmem205, Tmem223, Tmem250, Tnni3, Tnnt2, Tob1, Tpi1, Tpp1, Tuba4a, Txn2, Ubc, Ube2b, Uqcr10, Uqcr11,
Uqcrb, Uqcrc1, Uqcrc2, Uqcrq, Vamp5, Vps26a, Ybx1, Zwint

Gene set: Cdkn1a DN mouse GSE760 sample 2713
Study: GSE760
